BRD-A19500257_geldanamycin_HME1_3_h_0.37_um
Homo sapiens, Harmonizome dataset LINCS L1000 CMAP Signatures of Differentially Expressed Genes for Small Molecules

Set type: small molecule perturbation
Association: gene-small molecule associations by differential expression of gene following small molecule perturbation
Measurement: gene expression by L1000 assay

Increased expression (78):
- PAPSS2 (3'-phosphoadenosine 5'-phosphosulfate synthase 2)
- ATF4 (activating transcription factor 4)
- NUPR1 (nuclear protein 1, transcriptional regulator)
- HSPH1 (heat shock protein family H (Hsp110) member 1)
- HYOU1 (hypoxia up-regulated 1)
- MANF (mesencephalic astrocyte derived neurotrophic factor)
- AARS1 (alanyl-tRNA synthetase 1)
- COL3A1 (collagen type III alpha 1 chain)
- PMP22 (peripheral myelin protein 22)
- GLRX (glutaredoxin)
- BAG3 (BAG cochaperone 3)
- CREB3L2 (cAMP responsive element binding protein 3 like 2)
- CTH (cystathionine gamma-lyase)
- FOXF1 (forkhead box F1)
- BCL2A1 (BCL2 related protein A1)
- ASNS (asparagine synthetase (glutamine-hydrolyzing))
- EPAS1 (endothelial PAS domain protein 1)
- HSPA1A (heat shock protein family A (Hsp70) member 1A)
- RAPGEF2 (Rap guanine nucleotide exchange factor 2)
- DNAJB1 (DnaJ heat shock protein family (Hsp40) member B1)
- CNPY3 (canopy FGF signaling regulator 3)
- TTN (titin)
- SERPINH1 (serpin family H member 1)
- COBLL1 (cordon-bleu WH2 repeat protein like 1)
- CBS (cystathionine beta-synthase)
- NR3C1 (nuclear receptor subfamily 3 group C member 1)
- HSPA8 (heat shock protein family A (Hsp70) member 8)
- PDIA4 (protein disulfide isomerase family A member 4)
- HSP90AB1 (heat shock protein 90 alpha family class B member 1)
- PPIB (peptidylprolyl isomerase B)
- WARS1 (tryptophanyl-tRNA synthetase 1)
- GFPT1 (glutamine--fructose-6-phosphate transaminase 1)
- DNAJB9 (DnaJ heat shock protein family (Hsp40) member B9)
- PLD3 (phospholipase D family member 3)
- HSP90B1 (heat shock protein 90 beta family member 1)
- TNNC1 (troponin C1, slow skeletal and cardiac type)
- ARHGEF2 (Rho/Rac guanine nucleotide exchange factor 2)
- PCSK1 (proprotein convertase subtilisin/kexin type 1)
- JCHAIN (joining chain of multimeric IgA and IgM)
- DDIT3 (DNA damage inducible transcript 3)
- EFNB2 (ephrin B2)
- UGDH (UDP-glucose 6-dehydrogenase)
- CDK2AP2 (cyclin dependent kinase 2 associated protein 2)
- PDIA3 (protein disulfide isomerase family A member 3)
- SOS1 (SOS Ras/Rac guanine nucleotide exchange factor 1)
- ARHGAP29 (Rho GTPase activating protein 29)
- WSB1 (WD repeat and SOCS box containing 1)
- CHAC1 (ChaC glutathione specific gamma-glutamylcyclotransferase 1)
- PLPP3 (phospholipid phosphatase 3)
- PDE4DIP (phosphodiesterase 4D interacting protein)
- PTGS2 (prostaglandin-endoperoxide synthase 2)
- SLC2A3 (solute carrier family 2 member 3)
- CRELD2 (CRELD disulfide isomerase 2)
- LIMCH1 (LIM and calponin homology domains 1)
- CITED2 (Cbp/p300 interacting transactivator with ED-rich tail 2)
- RPL10 (ribosomal protein L10)
- GARS1 (glycyl-tRNA synthetase 1)
- DST (dystonin)
- SATB1 (SATB homeobox 1)
- MET (MET proto-oncogene, receptor tyrosine kinase)
- ARFGAP3 (ARF GTPase activating protein 3)
- HSPA13 (heat shock protein family A (Hsp70) member 13)
- CRIM1 (cysteine rich transmembrane BMP regulator 1)
- HSPA6 (heat shock protein family A (Hsp70) member 6)
- INHBE (inhibin subunit beta E)
- TES (testin LIM domain protein)
- KCNJ2 (potassium inwardly rectifying channel subfamily J member 2)
- TARS1 (threonyl-tRNA synthetase 1)
- HERPUD1 (homocysteine inducible ER protein with ubiquitin like domain 1)
- MAGT1 (magnesium transporter 1)
- USP6NL (USP6 N-terminal like)
- TPBG (trophoblast glycoprotein)
- 1060P11.3
- PPP1R15A (protein phosphatase 1 regulatory subunit 15A)
- SDF2L1 (stromal cell derived factor 2 like 1)
- NR4A2 (nuclear receptor subfamily 4 group A member 2)
- SHMT2 (serine hydroxymethyltransferase 2)
- RAD9A (RAD9 checkpoint clamp component A)

Decreased expression (44):
ADH1B, AREG, CA12, CANT1, CFD, CST1, CXCL12, CXCR4, DEPTOR, DHRS2, EPB41L4B, F13A1, F5, FABP4, GAL, HOXC6, HP, IER3, IFI30, IGFBP2, JPT1, LAPTM4B, LGALS4, MMD, NPTX2,
OLFM4, PI3, PRKAR2B, RBP1, RGS2, RHOB, S100A8, SCGB2A2, SDC1, SINHCAF, SNAI2, SPP1, SRPX, STEAP1, TFF1, TFF3, TIPARP, TSC22D3, TYRP1
